# RET MUTANT MOUSE GSE10743 SAMPLE 1870

Organism: Mus musculus
Source: KEA3, kinase perturbations GEO library
Content: genes that change after a single kinase is perturbed (GEO study)

Genes (266):
Pgcka1, Ecrg4, Akap19, 2010004M13Rik, 2610028H24Rik, 4833423F13Rik, Cfap20dc, 4931408D14Rik, 9430081I23Rik, 9630013D21Rik, A330048O09Rik, Sgcd, A830021M18Rik, Acsbg1, Acsm3, Actc1, Actr3b, Adh1, Adig, Adm, Agr3, AI844685, Aif1l, Ak7, Alas2,
Aph1b, Aph1c, Aplp1, Apoc1, Aqp6, Arhgap22, Arhgef10, Arhgef33, Arhgef37, Ascl1, Asgr1, Aspa, BB144871, BC034902, Bnip3, Paqr9, Ca4, Cadm3, Calca, Camk1g, Ca8, Cckar, Ccn4, Cd1d1, Cd40,
Cd59a, Cd79b, Cdo1, Ceacam10, Cfap144, Chgb, Chn2, Chst7, Cidea, Cidec, Cited1, Cldn23, Clec1b, Clic5, Clstn2, Cox7a1, Creld2, Cxcl10, Cxcl11, Cxcl13, Cytl1, D430019H16Rik, D630024D03Rik, Derl3, Dgat2,
Dio1, Dnaja4, Dner, Dpyd, Edn1, Efhd1, Egln3, Elovl3, Emilin2, Enkur, F2rl1, Fam174b, Fasn, Fbln7, Fbp1, Fbp2, Fbxl16, Fgfbp1, Fhad1, Fkbp1b, Flvcr2, Foxa2, G530011O06Rik, Gabrb3, Gdf10,
Gdf15, Gipc2, Gkn3, Gli2, Glrb, Gm15706, Gm17767, GM19550, Gnmt, Gpnmb, Gpr179, Gpx2, Greb1, Grp, Gsta3, Gstm1, Gys2, H2-Q10, Herpud1, Hlf, Hopx, Hpse, Il15, Inmt, Insm1,
Kank4, Kcna5, Kcnj16, Khdrbs3, Kifc3, Kit, Klf15, Klhl29, Krt80, Lamb1, Lcn8, Lefty2, Lgals3, Lgi3, Lhfpl5, Lmod2, LOC100048884, LOC100503611, LOC100505173, Lrp11, Lypd6, Lypd6b, Mapk4, Mboat2, Tmt1a2,
Mir692-1, Mlxipl, Mmd, Mmp12, Mmp13, Moxd1, Mtmr7, Mup2, Myh8, Nap1l5, Nkd1, Nnat, Npffr2, Nqo1, Nrg4, Nt5e, Olfm4, Optn, Orm1, Otop1, Oxct1, Pabpn1l, Padi4, Pcsk1,
Pcsk1n, Pcsk2, Pde5a, Pde9a, Pdk1, Pfkfb1, Pir, Plin4, Plin5, Pln, Pnoc, Pon1, Ppbp, Ppp1r3b, Prmt8, Ptgds, Pygm, Rbp4, Resp18, Retn, Ripply3, Rnf152, Rtn1, S100b, Samd4,
Scg2, Scg3, Scnn1a, Scnn1b, Scnn1g, Sco1, Scube2, Sema3e, Serpinb2, Sez6l2, Sfrp5, Sgpl1, Sh3tc2, Shisa4, Slc16a12, Slc24a3, Slc25a33, Slc2a6, Slc35d3, Slc36a2, Slc43a2, Slc5a5, Slc5a8, Slc66a3, Smoc2,
Snap25, Snap91, Snca, Snhg11, Snord123, Snx31, Sord, Spag1, Sst, St6gal1, Stmn3, Susd2, Syt9, Tbx22, Tcerg1l, Tes, Tesc, Timp3, Tlr2, Tmem120b, Tmem255a, Tmem52, Tmem59l, Tmem71, Tmod1,
Tppp, Trnp1, Tst, Ttr, Tubb1, Ubd, Uchl1, Ucp1, Unc80, Usp2, Wfdc18, Wfikkn2, Wnt4, Xylb, Ywhaz, Zdbf2, Zfp9
